Organism: Mus musculus
Source: Enrichr library RNAseq Automatic GEO Signatures Mouse
Set type: genes differentially expressed between conditions of a GEO RNA-seq study

Up-regulated or higher (250):
4930447C04Rik, Abca1, Abcd3, Accs, Acer2, Acvr2a, Ak3, Akt2, Aoah, Apip, Arfgef3, Arhgap42, Asap3, Atf6b, Atg4a, Atp6-ps, Banp, Bbof1, Bhlhe40, Bloc1s2, Bmi1, Bri3bp, C1qb, C8g, Cald1,
Calr3, Camk2d, Cblb, Ccar1, Ccdc17, Cd40, Cd55, Cdc23, Cdc5l, Cdk5rap2, Cdkl1, Cenps, Cep192, Cfap263, Cfap46, Chek1, Chml, Chodl, Chst10, Ciao1, Ciart, Cmtr2, Col8a1, Copg2, Cry1,
Cxadr, Cyb5r4, Cyp4f16, Cyp7b1, D3Ertd751e, Def8, Dennd10, Dexi, Diaph1, Dnm3, Dppa5a, Dyrk3, Ebag9, Efr3a, Egf, Eif2ak4, Elapor2, Elf2, Elovl1, Epb41l5, Eya1, Ezh2, Fam241a, Fancg, Far1,
Fcho1, Flvcr1, G2e3, Gabra4, Galnt7, Gas1, Gins2, Gja1, Gm14308, Gm14681, Gm2606, Gm28437, Gm28661, Gm4767, Got1l1, Gpd1l, Grhl1, Gria4, Gsn, Gspt1, Hdac6, Hmgcl, Hyou1, Ide, Ifi30,
Ift70a1, Ift81, Igip, Ing2, Inpp5k, Ints6l, Iqck, Irf1, Itih3, Kcna5, Kcns3, Kctd18, Kif5b, Klhl42, Lman2, Lrrc27, Ly6c1, Macrod2, Mad1l1, Mad2l1, Manba, Mcat, Mcm8, Med31, Mfsd2a,
Mfsd2b, Mis12, Mix23, Mrgbp, mt-Co1, Mtmr2, Naa30, Nacc2, Nanp, Ndc1, Ndufaf4, Nr1d1, Nucks1, Nudt10, Nup54, Osbpl8, Pbxip1, Pcmtd1, Pdcd7, Pgap1, Phf10, Phf20, Phf7, Phykpl, Pip5kl1,
Plaat3, Plcb4, Plcxd2, Plscr4, Pnrc1, Polr2h, Pomt2, Ppcdc, Ppfia2, Ppp2r1b, Ppp2r5e, Psph, Pwwp2a, Pygo2, Rab5a, Rab8b, Rab9b, Ranbp6, Rexo1, Rfwd3, Rimkla, Rlim, Rnf138, Rph3al, Rps6ka6,
Rsbn1, Rtel1, Sall1, Saxo6, Slc25a29, Slc25a43, Slc4a1ap, Slk, Sltm, Smarca1, Smg8, Sned1, Snx31, Sox5, Sp4, Spart, Spata24, Spata6, Spats2l, Sptssa, Spty2d1, Ssbp4, St3gal6, Stard4, Stk17b,
Stx12, Styx-ps, Sugt1, Taok3, Tbc1d1, Tcaim, Tcirg1, Tent4b, Tex10, Thap2, Tk2, Tmem126a, Tmem129, Tmem229a, Tmem68, Tmod1, Tnmd, Tor1b, Tox, Tpd52l1, Tpmt, Trib2, Trmt10b, Tsga10, Tspo,
Tti2, Tubd1, Tuft1, Ube2v2, Unc5c, Urb2, Usp39, Utp15, Utp23, Wdr48, Wdr91, Xrcc6, Yae1d1, Zbtb25, Zbtb5, Zfand6, Zfp111, Zfp446, Zfp592, Zfp639, Zfp653, Zfp939, Zfp968, Zfp971, Zswim3

Down-regulated or lower (250):
1700048O20Rik, 2410002F23Rik, Acadl, Aco2, Acp6, Adam11, Adamts2, Adamts20, Aifm1, Alox5ap, Amd-ps3, Ap5m1, Apc2, Aph1a, Arhgap27, Armc8, Arrdc2, Asl, Atp8b3, Avil, Bok, Brd3, Bud13, C2cd2l, Cacna2d4,
Ccdc15, Ccdc158, Ccdc71, Cdkl3, Cenpn, Cfap210, Cherp, Clasp2, Cox11, Crnkl1, Crtc2, Cstf1, Ctdp1, Cttnbp2, Cutc, Cwc27, Cx3cl1, Daam1, Dach1, Dclk3, Ddx19b, Dera, Dgkg, Dhdds, Dhrs4,
Dhx57, Disp1, Dll1, Dnajc14, Dok5, Dusp18, Eif2ak3, Eif4e2, Emsy, Erap1, Faf2, Fam20c, Fam32a, Fas, Fastkd1, Fbxl6, Fcor, Fech, Fkbp5, Fndc1, Fnip1, Folr1, Foxj3, Fut9, Fxr2,
Gbe1, Gm12057, Gm3558, Gnb1l, Golgb1, Gpr137, Gpr161, Gpr165, Grn, Gstm3, H2-DMa, H2-Eb1, Hadh, Hexim2, Hic2, Hmces, Hmga1b, Hspb1, Hspb6, Ice2, Ifi27, Ifit1, Ifngr1, Ift122, Il1rapl1,
Impg2, Rif1, Irak2, Ivns1abp, Kcnh2, Kcnh7, Kctd10, Kctd4, Khsrp, Larp6, Lca5, Lgi3, Lmo2, Lpin2, Lrrn1, Lyrm7, Maged2, Mageh1, Map2k2, Gck, Mbtd1, Mccc1, Med20, Mettl15, Mmd2,
Mob3a, Mob3c, Mrpl9, Mrrf, Mylip, Myo6, Naaladl2, Nav3, Ncapg, Ncoa1, Ncoa5, Ndrg1, Ndst3, Nherf2, Nol8, Nup43, Onecut2, Oscp1, Pdk2, Peak1, Pfkl, Pim3, Pla2g4d, Plcd1, Plin2,
Plpp2, Plxnc1, Pmepa1, Pola1, Polr2b, Popdc3, Ppargc1b, Ppp1r15b, Prdm16, Prkab1, Pkd1, Prlr, Prr3, Ptges2, Ptk2b, Ptrhd1, Pum3, Pus10, Rab4b, Rad18, Rad51d, Ramp2, Rasgef1b, Rbm7, Rexo4,
Rgs3, Rhobtb3, Rhog, Rnf169, Rnf215, RP24-77E13.10, Rps6kc1, Scarb2, Shroom1, Sipa1l2, Skic3, Slc17a6, Slc25a20, Slc33a2, Slc35f6, Slc68a1, Slitrk1, Smpd1, Snx18, Snx24, Snx9, Spryd3, Sptlc1, Stard3, Stx17,
Taf12, Taf13, Tbc1d20, Tbc1d22a, Tcp11l2, Tdg, Tef, Tfcp2, Tgfa, Th, Thsd7b, Thumpd1, Tm7sf3, Tmem74, Tnfaip8l1, Tns2, Tom1, Ttc28, Ttr, Ubr4, Ubxn7, Uck1, Ucp2, Uevld, Unc5a,
Usp2, Vangl1, Vps26c, Vrk3, Wdr24, Wdr53, Xndc1, Zfp110, Zfp12, Zfp143, Zfp362, Zfp414, Zfp605, Zfp623, Zfp667, Zfp746, Zfp758, Zfp759, Zfp869, Zfp933, Zfp979, Zgrf1, Znhit2, Zswim4, Zxdb

Gene list: Detection Differences Noradrenergic Nuclei GSE138471 1
Study: GSE138471
